Organism: Homo sapiens
Source: Enrichr library LINCS L1000 Chem Pert
Set type: genes differentially expressed after treatment with a drug or compound
Resource: https://clue.io/

Up-regulated or higher (143):
AASS ABR ACSF2 ADA ADH5 AK2 AKR1C2 ALDH1L1 ALG12 APEH APOE ARID4B ARID5B ASRGL1 BEX4 BRD3OS BTF3P11 C2CD5 C5 CACNA1D CACYBP CAPN10 CAV2 CAV3 CBFA2T2
CBLL1 CCDC144A CCKAR CCL25 CCNA2 CDC14A CDC20 CDC45 CDH3 CDHR1 CEP76 CFAP68 CHD5 CHRNG CLCNKB CLDN18 CLPX COTL1 CPD CRBN CREB1 CRISP1 CRY2 CTSB CXCL11
CYP2E1 CYP2W1 CYP4A11 DAPK1 DCAF10 DCAF11 DCUN1D4 DDX18 DHX9 DIO3 DLGAP4 DNAJC6 DNMT3L DPT DRD2 DSG2 DUSP22 DYNC2LI1 EDA EDEM3 EFCAB11 ENTREP3 EPAS1 EPN2 EPS15L1
ERLIN1 ETV2 EZH1 FAM53C FBXL6 FBXO9 FCAR FERMT2 FOXI1 FOXRED2 GHR GNL3L GRID2 GRIK1 GRM4 GTF2H3 GTSE1 GYS1 H2BC8 H3C3 HEG1 HEMK1 HERC5 HNRNPH2 HOMER2
IDUA IGF1R INF2 ING1 ITSN2 JPT2 JUN LINC03124 MAIP1 MARS1 MNAT1 MPC2 MTHFD2 NAXD NOTCH1 NPRL3 PHKA1 PKP3 PLCE1 PLS1 POLD4 PRKAG2 PROS1 PTGDR PTK2B
RPA2 RPS6KA1 RRP8 RSU1 SDHAF3 SLC27A3 SMC1A SNCA SPAG7 STK10 STX1A TAX1BP1 TRAP1 TRIM13 TRIM2 VAV3 ZWILCH ZWINT

Down-regulated or lower (153):
ABCD1, ACTB, ADAM3A, ADAM5, ADCK2, ADCY1, ADCY2, ADGRB3, ADGRE3, ADRB2, AGTR2, AHNAK, ALAD, ALOX12, ALOX12B, AMD1, AMH, ANKHD1, ANKLE2, ANKRD1, ANXA2, ANXA3, ANXA5, APP, ARAP3,
ARF1, ARHGAP26, ARIH2, ARL1, ARNT, ASAP3, ASB1, ASNS, ASTN1, ASXL2, ATP2A3, ATP6V1D, ATP8B4, AURKA, BACH1, BCL6, BDH2, BMP1, BTD, BUB1B, BZW1, C8orf44, CACNA1I, CASKIN2, CCND3,
CCNF, CD47, CD86, CDC123, CDC14A, CDC16, CDH18, CDKL5, CENPA, CES3, CETP, CHD7, CHD9, CHRNA5, CILP, CLSTN1, COBLL1, COL4A6, COL5A1, COL6A1, CRYAB, DAXX, DBN1, DCAKD, DDOST,
DDR1, DEGS1, DNASE1L1, DOT1L, DPP6, DSCC1, EED, EIF4EBP1, ELF5, FAM215A, FERMT2, FGFR2, FIRRM, FKBP4, FLJ11292, FOLH1, FPGT, FXYD3, GABPB1, GABRG2, GALNT7, GAS2, GAS7, GDF2, GFI1B,
GGTLC2, GK, GMIP, GNA15, GNAS, GNB3, GNPDA1, GPX7, GRIA3, GRK3, GTPBP4, GUCA2B, GUCY1A2, GYG2, H2AC8, HAMP, HMGCS1, HROB, IFNA2, IKBKE, INPP1, JMJD6, LAGE3, LDAH, MYL9,
MYO1F, NENF, NOP14-AS1, OXCT1, PAFAH1B3, PIP4K2B, PSME2, PTPRC, RPN1, SACK1E, SCGB2A2, SINHCAF, SLC37A4, SMC4, STAT5B, TARBP1, TGFBR2, TIMM17B, TNIP1, TOR1A, TRAM2, TXNL4B, UBE2A, ZC2HC1C, ZNF821,
ZNF83, ZNF862, ZNF91

Set: CPC006 HT29 24H-imodium-10.0
